Gene list: CPC006 MCF7 6H-imd 0354-10.0
Species: Homo sapiens
Database: Enrichr library LINCS L1000 Chem Pert
Set type: genes differentially expressed after treatment with a drug or compound
Resource: https://clue.io/

Up-regulated or higher (59):
- GCLC (glutamate-cysteine ligase catalytic subunit)
- C2CD5 (C2 calcium dependent domain containing 5)
- CDC14B (cell division cycle 14B)
- HBB (hemoglobin subunit beta)
- CDHR1 (cadherin related family member 1)
- GULP1 (GULP PTB domain containing engulfment adaptor 1)
- RNF34 (ring finger protein 34)
- FAM149B1 (family with sequence similarity 149 member B1)
- GPR22 (G protein-coupled receptor 22)
- ARHGAP33 (Rho GTPase activating protein 33)
- ASRGL1 (asparaginase and isoaspartyl peptidase 1)
- ARHGAP12 (Rho GTPase activating protein 12)
- EDEM2 (ER degradation enhancing alpha-mannosidase like protein 2)
- MAIP1 (matrix AAA peptidase interacting protein 1)
- C5 (complement C5)
- TLCD3A (TLC domain containing 3A)
- DYNC2LI1 (dynein cytoplasmic 2 light intermediate chain 1)
- CBLL1 (Cbl proto-oncogene like 1)
- SPAG7 (sperm associated antigen 7)
- HEMK1 (HemK methyltransferase 1, mitochondrial release factors N(5)-glutamine)
- ITPR1 (inositol 1,4,5-trisphosphate receptor type 1)
- ADCY9 (adenylate cyclase 9)
- GRID2 (glutamate ionotropic receptor delta type subunit 2)
- FBXL12 (F-box and leucine rich repeat protein 12)
- INVS (inversin)
- DLEC1 (DLEC1 cilia and flagella associated protein)
- ADH5 (alcohol dehydrogenase 5 (class III), chi polypeptide)
- JUN (Jun proto-oncogene, AP-1 transcription factor subunit)
- CDH3 (cadherin 3)
- UBE2C (ubiquitin conjugating enzyme E2 C)
- CROCC (ciliary rootlet coiled-coil, rootletin)
- SMNDC1 (survival motor neuron domain containing 1)
- CCL25 (C-C motif chemokine ligand 25)
- GREM2 (gremlin 2, DAN family BMP antagonist)
- EIF5A (eukaryotic translation initiation factor 5A)
- CEP76 (centrosomal protein 76)
- FER (FER tyrosine kinase)
- ATP2B1 (ATPase plasma membrane Ca2+ transporting 1)
- CRISP1 (cysteine rich secretory protein 1)
- PTK2B (protein tyrosine kinase 2 beta)
- GHRHR (growth hormone releasing hormone receptor)
- TAF4 (TATA-box binding protein associated factor 4)
- GHITM (growth hormone inducible transmembrane protein)
- ZNF821 (zinc finger protein 821)
- NOTCH1 (notch receptor 1)
- PCGF2 (polycomb group ring finger 2)
- SNCA (synuclein alpha)
- NPRL3 (NPR3 like, GATOR1 complex subunit)
- TRIM13 (tripartite motif containing 13)
- CLEC4A (C-type lectin domain family 4 member A)
- SORBS3 (sorbin and SH3 domain containing 3)
- HSD17B11 (hydroxysteroid 17-beta dehydrogenase 11)
- CCR9 (C-C motif chemokine receptor 9)
- ATP9A (ATPase phospholipid transporting 9A)
- SLC27A3 (solute carrier family 27 member 3)
- BHLHE40 (basic helix-loop-helix family member e40)
- AMACR (alpha-methylacyl-CoA racemase)
- BUB1 (BUB1 mitotic checkpoint serine/threonine kinase)
- DBP (D-box binding PAR bZIP transcription factor)

Down-regulated or lower (16):
ACAA1 AGER APOOL ATP8B4 BAG3 COL6A1 CTNNA1 CYP1A1 DHDDS IDS ITSN1 KRT19P2 MPP3 MTCL1 SERPINA6 TUBB6
